# BRD-K68313733_-666_A375_6.0_h_10.0_um

Organism: Homo sapiens
Source: Harmonizome dataset LINCS L1000 CMAP Signatures of Differentially Expressed Genes for Small Molecules
Set type: small molecule perturbation
Association: gene-small molecule associations by differential expression of gene following small molecule perturbation
Measurement: gene expression by L1000 assay

Increased expression (156):
STC1, CD55, KRT16, S100A7, MCL1, CTH, KRT6A, KLK10, KLF6, JUNB, DUSP1, PI3, MSX1, KLHL21, DUSP5, UCP2, EPS8L1, MXI1, DUSP22, RRAD, INSIG1, CASP7, PPP1R15A, FOS, ASMTL,
ABCC1, BTG2, KRT14, SELE, KTN1, IL11, RGS16, PMAIP1, CCNL1, EGR1, KCNK1, KRT15, CTSL, ME1, GADD45B, KRT17, DEPP1, FOSB, RIOK3, SERPINB2, ATF3, SOD2, SLC2A3, HCAR3, NDRG1,
BNIP3L, ADM, PHLDA2, DSG3, CXCL8, OLFML2A, PDGFRL, IER5, EEF1A2, DUSP2, MMP3, SFN, KLF4, PMP22, MAFF, HK2, HBP1, MDK, NR4A1, PLAUR, VEGFA, KRT6B, BAG3, ARC, TRIB1,
PLAU, FOXO3, HMGCS1, CCN5, CLU, NR4A2, NTRK2, TNFAIP3, MINK1, TRIM16, JUN, XIST, LDLR, CBS, CRABP2, HSPA1A, ACADVL, IER3, EGR3, BTG3, S100P, ISG20, HBEGF, 1060P11.3, BCL3,
ALDOC, HMOX1, GADD45A, DDIT3, SERTAD2, UPP1, VWF, FBN2, KRT5, SLC7A11, CXCL3, SCD, FOSL2, PHLDA1, HSPH1, HSPA6, ABHD4, ZFP36, IGFBP3, DNAJB1, JUND, CXCL1, S100A2, DDIT4, CDKN1A,
MMP10, PFKFB3, NPC1, HILPDA, KDM3A, ZC3H12A, PKP1, BHLHE40, TNNT1, GCLM, IL6, EPB41L3, IER2, CDKN1C, NEAT1, SPRR1A, IFI27, MMP1, RHOB, MT1X, TXNRD1, SPRR2B, NFKBIA, CALR, SQSTM1,
NAMPT, ARHGEF2, RELB, THBD, SERPING1, EIF5A

Decreased expression (71):
- ABHD2 (abhydrolase domain containing 2, acylglycerol lipase)
- ACSL5 (acyl-CoA synthetase long chain family member 5)
- ADGRG6 (adhesion G protein-coupled receptor G6)
- AKAP7 (A-kinase anchoring protein 7)
- ALDH1A1 (aldehyde dehydrogenase 1 family member A1)
- ALOX5 (arachidonate 5-lipoxygenase)
- AMIGO2 (adhesion molecule with Ig like domain 2)
- AURKA (aurora kinase A)
- B3GNT1
- C7 (complement C7)
- CALD1 (caldesmon 1)
- CCNA2 (cyclin A2)
- CCND1 (cyclin D1)
- CD200 (CD200 molecule)
- CDC42EP3 (CDC42 effector protein 3)
- CKAP4 (cytoskeleton associated protein 4)
- CRIM1 (cysteine rich transmembrane BMP regulator 1)
- CRYBG1 (crystallin beta-gamma domain containing 1)
- CTSH (cathepsin H)
- DKK1 (dickkopf Wnt signaling pathway inhibitor 1)
- DNAAF2 (dynein axonemal assembly factor 2)
- DTX4 (deltex E3 ubiquitin ligase 4)
- DUSP6 (dual specificity phosphatase 6)
- ERBB3 (erb-b2 receptor tyrosine kinase 3)
- F5 (coagulation factor V)
- FABP4 (fatty acid binding protein 4)
- FANCF (FA complementation group F)
- FBXO9 (F-box protein 9)
- FXYD2 (FXYD domain containing ion transport regulator 2)
- GSPT2 (G1 to S phase transition 2)
- HOXA10 (homeobox A10)
- HOXA5 (homeobox A5)
- HPGD (15-hydroxyprostaglandin dehydrogenase)
- IGHM (immunoglobulin heavy constant mu)
- IMP3 (IMP U3 small nucleolar ribonucleoprotein 3)
- JADE2 (jade family PHD finger 2)
- KIFBP (kinesin family binding protein)
- KLHL9 (kelch like family member 9)
- KRT7 (keratin 7)
- LCMT2 (leucine carboxyl methyltransferase 2)
- LYZ (lysozyme)
- MAF (MAF bZIP transcription factor)
- MAGED1 (MAGE family member D1)
- MGP (matrix Gla protein)
- MRPL15 (mitochondrial ribosomal protein L15)
- NACC2 (NACC family member 2)
- NFATC3 (nuclear factor of activated T cells 3)
- NRIP1 (nuclear receptor interacting protein 1)
- PIK3R1 (phosphoinositide-3-kinase regulatory subunit 1)
- PIP4K2B (phosphatidylinositol-5-phosphate 4-kinase type 2 beta)
- PPARG (peroxisome proliferator activated receptor gamma)
- PROM1 (prominin 1)
- PTGIS (prostaglandin I2 synthase)
- RARRES1 (retinoic acid receptor responder 1)
- RNF128 (ring finger protein 128)
- RRS1 (regulator of ribosome synthesis 1)
- SLC1A1 (solute carrier family 1 member 1)
- SLC26A2 (solute carrier family 26 member 2)
- SORL1 (sortilin related receptor 1)
- SPINK1 (serine peptidase inhibitor Kazal type 1)
- SRSF6 (serine and arginine rich splicing factor 6)
- SUOX (sulfite oxidase)
- TBC1D4 (TBC1 domain family member 4)
- TIMP3 (TIMP metallopeptidase inhibitor 3)
- TLE1 (TLE family member 1, transcriptional corepressor)
- TMX4 (thioredoxin related transmembrane protein 4)
- TNS3 (tensin 3)
- UNC50 (unc-50 inner nuclear membrane RNA binding protein)
- VCAN (versican)
- ZBED5 (zinc finger BED-type containing 5)
- ZBTB18 (zinc finger and BTB domain containing 18)
